Organism: Homo sapiens
Source: Enrichr library LINCS L1000 Chem Pert Consensus Sigs
Set type: genes differentially expressed after treatment with a drug or compound
Resource: https://maayanlab.cloud/sigcom-lincs/#/Download

Up-regulated or higher (248):
TVP23B TTC3 QKI GNA15 PIEZO1 HDAC9 MALL ITPRID2 ETV5 GRWD1 GPI CLIC5 VPS72 EPHX1 SHCBP1 MAGED1 NCDN AKR1B1 VTCN1 SPOCK2 LGR4 SGCE EHD2 PFKFB3 ITGA6
EPHA2 CHST1 TRIB3 UGDH ATP10A DGAT1 AURKB CYCS DNAJA3 LRRC32 FLRT3 PLXNA1 TMEM259 NDFIP1 LMO3 SF1 KRT14 BGN CLEC2B MYH9 HSPG2 THBS1 AQP3 KPNA2 AP3D1
CDC42EP4 TGFB1 SNAP25 COL18A1 BCOR FGG ZNF512B ARMCX3 TRIM16 OSBPL10 PTHLH KRT13 CCNB1 SLC25A32 NOTCH3 SIRPA NUP62 IVNS1ABP SPDL1 ASAP2 RGS20 SLC25A6 FKBP1A KRT5 TP63
UBP1 UBA2 TNS3 SSBP2 FLNB CALR GOLT1B CA12 PTBP1 CRK TNC GPX3 SLC2A1 DLGAP4 RASA4 G3BP1 HSPB7 EYA2 COL4A2 ACSL4 CYP1B1 KCTD12 NEDD9 SLC4A4 PNMA2
DKK1 PLVAP AK4 JCAD POLR2L ARPP19 GPX2 SOCS2 LSM5 SMAD6 CDC42BPB MEIS2 MTDH DZIP1 PCSK1N LMNB2 LUM LARP1 IGFBP2 LEF1 SHISAL1 AKR1B10 CA2 MMP12 GNAS
KRT6A ADGRE5 ARMCX1 LRRN3 OXA1L SORBS3 CADM1 SOX17 ZNF217 GLS CAPN15 JAG1 COCH MRPS16 AOC1 NRP2 PEG10 LEPR ADAM23 RFTN1 FOXE1 BST2 RBM34 NQO1 FKBP1B
TM4SF1 FGFBP1 AHNAK2 PLXNA2 GJA1 STMN2 LAMP5 NDRG1 HDGFL3 TAC1 EPB41L4B ACLY AUTS2 GNG11 SLC47A1 ORC1 EXT1 FGB MET NRCAM NOTCH1 UCHL1 PFAS CCN3 RAD21
GSPT2 DGKZ ADGRL2 LAPTM4B TKTL1 NRP1 SOAT1 VWF PPP1R16B CHGB PRKCA PDE2A CD74 MYBL2 PODXL MARCKSL1 CSF2RB HAS2 TMEM164 TUBA4A L1CAM ACTN4 DUSP7 NETO2 MMD
CENPE ALDOA CX3CL1 VLDLR ENTPD6 RRBP1 WDR47 LOXL1 GBP1 TFPI2 LPL S100A2 SMC1A NDRG4 DIPK1A JCHAIN ADM UBE2E3 P2RY2 C2CD2 FOSL1 CHST2 NRIP1 FZD6 IFNAR1
TGFBR2 ID1 RBPMS SST POGK SLC7A1 ASAP1 BCL3 EFNB2 PLIN1 MARCKS USP22 CASD1 WNT5B HSPA13 PLOD2 ADIPOQ EMP1 MECOM SUSD4 CYP27B1 PTGER4 OLFML2A

Down-regulated or lower (246):
SLN ISG15 GLO1 FAXDC2 GAS7 TENT5C CADPS2 OSR2 ACTC1 ABAT NMU ACTG2 TDO2 MGP DHRS7 ALDH5A1 MXI1 WLS IL17RB RGS2 ZBTB20 PWP1 SELENOP MT1M GNMT
TNFAIP6 OLFML3 PIH1D1 HSD17B4 TBC1D15 EIF1AY NPC2 DES PLEK2 ABHD6 MAP7 ECI2 SYT1 TFF1 ACTA1 INPP4B BAG2 FAF1 SLC19A2 PDCD6 MOCOS CDS1 AQP9 ACSM3 MT1X
CDKN2A RNASE6 SLC1A1 GSTO1 LY86 TTN LGALS3 TFF3 MAP1LC3B TUBB2A HSPB8 BTG1 CHN2 NBR1 MLF1 SPA17 LAMA2 ENPEP TNNT1 BLNK CDC42 IGF1 TGIF1 SESN1 USP7
GPR37 COBL PLA2G2A TSC22D3 CYP2C18 SLC6A1 CIAO3 RPS4Y1 TPBG CPA3 HSD11B1 ATF3 PGAM1 PAN2 GLUL DLK1 CH25H FILIP1L GALNS STAG3 TOM1L1 CDC20 TFPI FOXF1 APCS
PROM1 RHOBTB3 DRC9 FKBP5 COLEC12 ITM2A CYP39A1 PKIG EXPH5 PLBD1 BLVRB NUPR1 FOSB SMYD3 RAMP1 SLC38A1 MINDY1 CARMIL1 ANXA6 CD99 SERPINA3 IFT88 SPON2 SERPINA1 MT1F
FYB1 CITED2 PCOLCE REPS2 CFB PIPOX SDS YPEL5 KDM5D APOD E2F2 TEX10 TARP RAB17 EMP3 IRS2 CETN2 DDX3Y MTCL1 RAB13 CASP4 ARL3 MAOB MRPL40 AMACR
SELENBP1 RBFA ZDHHC11 LZTFL1 GAL SERPINB6 CX3CR1 FGGY C3 GLUD1 VNN1 AHNAK COL4A5 GRAMD1C VDAC1 ETNPPL WNT2 RETREG1 TLR4 DCN SHC1 TAF1D BBS4 GLT8D2 SLC1A3
NNMT TMT1A RCN1 CSRP1 SLC15A2 TRIM8 SIRT3 CLU GUCY1A1 SC5D HSPA8 ATP6V1D GSTT2 KLF6 GAS1 GLIPR1 PCSK6 BPHL BCHE ATP8B4 TIMP1 NUP85 DAAM1 PDLIM3 TFR2
KRT18 ACAT2 GDF15 ENPP1 MYL2 SIAH2 COL5A2 SLC46A3 CYP3A5 SERPINF1 SORD ASB13 MB TSPAN5 PTPN2 PDGFRA DBI IQCK AZGP1 SLC27A2 ACSL5 DNMT3B CDC45 ADD3 IFITM2
EFHD1 ACAA2 C1QTNF3 HAMP MT1E PLP2 PCCA CFAP69 TMEM176B STAP1 MAFB BTG2 PRKCB ALOX5 SERPINB1 WBP1L PHYH UFD1 KDSR DAXX LRRC17

Set: Ebselen
